# JAK1 knockdown 96h HCC515

Organism: Homo sapiens
Source: Enrichr library L1000 Kinase and GPCR Perturbations
Set type: genes differentially expressed after knockdown, knockout, mutation or overexpression of the named gene
Resource: https://clue.io/

Up-regulated or higher (300):
AARS1, ABCB11, ABCB8, ABCG4, ABCG5, ACHE, ADAMTS13, ADRB2, AHI1, ALOX12B, ANKZF1, ANTXR1, AOC4P, APBB3, ARFGEF2, ARHGEF17, ARMH3, ART1, ASCL3, ATG10, B2M, B4GALNT1, BAZ2B, BCAT2, BCKDK,
BMP8B, BPY2, BSG, BTG4, C22orf31, C9, CACNA1I, CAPN10, CARF, CAVIN3, CBX5, CCDC102B, CCL16, CCND2, CCT8, CD68, CEP131, CEP152, CHPF, CHRNB3, CLCN5, COL4A4, COLEC11, COLQ, COQ8A,
COX10, CPS1-IT1, CS, CSF2, CSNK1D, CST1, DCAF15, DGKD, DGUOK, DHRS12, DHX38, DNAH17, DNAJB12, DNM2, DUSP8, DYM, EBLN2, EBP, EDN2, ELP6, EPN1, ERAP2, ERCC4, ESRRA, F9,
FAIM, FAM106A, FAM182A, FAM32A, FAM3A, FARP2, FASN, FGF22, FGF8, FHIP2B, FKBP2, FLT3, FMNL1, FMO4, FSTL3, FUT7, GALR2, GBF1, GDF2, GGA2, GGA3, GGTLC2, GP6, GPR4, GRIN2D,
GRK1, GRK4, GRM8, GTF2F1, H2AC4, H3-4, HIP1, HMG20B, HOXA2, HR, HSPA12A, HTR1A, IFNA17, INPPL1, IRF7, ITPK1, KATNB1, KCNJ5, KDM8, KIF17, KIF25-AS1, KLF3-AS1, KLHL29, KLKB1, KMT2D,
KRI1, KRT35, KRT85, LARS2, LCAT, LCT, LDLR, LHB, LIPA, LMAN2L, LOC100134713, LOC100507424, LRPPRC, LSS, MACF1, MAP3K7, MAP4K1, MAPK4, MAPK8IP3, MARK4, MBL1P, MED31, MFNG, MGAT1, MICALL1,
MIPEP, MLL4, MLNR, MMP25, MOK, MRPL48, MRPS18C, MVD, MXD4, N4BP3, NENF, NEURL1, NFRKB, NFU1, NINJ2, NMT1, NOP14-AS1, NOSIP, NPFFR1, NPHP4, NPR3, NR6A1, NSUN7, NTNG1, NUBP2,
NUP188, NUP214, ODF1, OR1G1, OR51E2, P3H3, PALS1, PAPPA2, PARP11, PAXBP1, PCDH1, PCDHA2, PCDHGC3, PCYT2, PDCD6, PDGFB, PDHA2, PDLIM7, PHF20L1, PIERCE1, PIP4K2B, PKMYT1, PLAC4, PLCG2, PLP1,
PLPP2, PMS2P1, POM121, POPDC2, PPAN, PPFIA3, PPME1, PPP2R1B, PRMT8, PSAP, PSG1, PTMA, PTPA, PTPN21, RAB28, RAD51D, RAD52, RAF1, RAP1GDS1, RAPSN, RARA, RASAL2, RASGRP2, RBMS2, RBMXL2,
RBMY2FP, RECQL5, RFC1, RFPL1S, RGS12, RHOBTB2, RHOT2, RIPOR2, RPL12, RPL15, RPL32, RTEL1, RXFP3, SCARB1, SCT, SEC14L3, SEMA3F, SETDB1, SFSWAP, SH2D3C, SHCBP1L, SHH, SIRPB1, SKI, SLC12A4,
SLC5A7, SLITRK2, SMC6, SMYD5, SORBS2, SPATA1, SPATA31C2, SPP2, SPTBN5, SREBF2, SSX1, STAG3L1, STMN3, SUGP2, SYT12, TAF7L, TAS2R7, TASL, TBC1D19, TCP11L1, TEX13B, TLE6, TLX2, TMEM186, TMEM258,
TNIP2, TNNI3K, TNNT2, TNP1, TNS4, TP53TG5, TPM1, TPRA1, TRADD, TROAP, TTLL5, U2AF2, UBA52, UBQLN3, VARS1, VPS53, WDR55, ZBTB22, ZC3H7A, ZMYND10, ZNF286A, ZNF391, ZNF471, ZNF688, ZXDB

Down-regulated or lower (300):
AAMP, ABCD4, ACSF2, ADAM22, ADCY1, AKAP6, ANAPC10, ANKH, ANXA2, AP4S1, APH1A, API5, AQR, ATAT1, ATP1A3, B4GALT6, BACE1, BAIAP2L2, BAZ2A, BCL2A1, BCL2L1, BLCAP, BRINP3, BTG1, CABP1,
CABP5, CALML3, CAMK2A, CAPRIN2, CARD10, CASQ1, CCDC33, CCR7, CD101, CD207, CD3D, CD3E, CD48, CD55, CDC27, CDKL1, CELSR2, CH25H, CHIA, CLEC4M, CNDP2, CNKSR1, CNTFR, COIL, CRB1,
CXCL11, CYLC1, CYP2A7P1, DCAF17, DDAH1, DDIT3, DDX25, DDX43, DDX47, DEXI, DHRS7B, DHX57, DIAPH2-AS1, DNALI1, DRD4, DTYMK, EDA, EDEM1, EIF4EBP2, EMC2, ENOPH1, EPB42, EPHA5, ERC2, ERCC3,
ETV3, F2RL3, FAIM2, FAM120C, FAM186A, FBLN1, FDXR, FLJ13224, FMO1, FOXA2, FOXN2, FRMD4A, FXYD3, GABRG3, GABRR1, GAN, GAP43, GAPDH, GCNT2, GCNT3, GDF15, GFI1B, GMEB1, GNAS, GOLGA2P5,
GPR45, GPR75, GPR85, GRM1, GRM7, GTF2H1, GUCY1A2, GZMA, H2AC15, H2AC17, H2BC12, H3C1, HIF1A, HIVEP3, HMHB1, HNF1A, HNMT, HNRNPH3, HS2ST1, HTN1, HUWE1, IDI2-AS1, IER3, IL22RA1, IL3,
INCENP, INHBB, INPP4B, ITFG1, ITGB3, ITGB5, JUNB, KAT8, KBTBD4, KCNJ14, KCNQ3, KIFAP3, KLF1, KLRB1, LAD1, LINC00472, LINC01565, LLPH, LOC100130741, LOC100507164, LOC145678, LOC729164, LRCH1, LRCH3, LRP8,
LRRC41, LTK, MAGEA11, MAP3K5, MAPK8IP2, MARK2, MCCC1, MEG3, MGAT4C, MIA2, MMP8, MORC1, MRPL20, MSANTD2, MTMR8, MTSS1, MXD3, MYL6B, MYO19, MYO7B, MYOF, NAALADL1, NCOR1, NDST3, NGF,
NIN, NKRF, NPAS2, NPY2R, NRG2, NT5C2, NUFIP1, NUP54, OCLM, OCLN, OGG1, OR12D2, OR52A1, OR5I1, OR7E24, OTUD7B, PACC1, PAX6, PHKA1, PI4KB, PIGA, PIMREG, PLA2G6, PLD1, PLEKHA5,
PRKG2, PRLR, PRR16, PSPH, PTGS2, PTPRH, PXN, RAB1B, RAB3A, RAB3GAP1, RAD9A, REPIN1, RFX3, RIMBP2, RIMS1, RNF138, RPL17, RPL30, RPL41, RPL7, RPL9, RPS10, RPS13, RPS18, RPS28,
RPS6KB1, RRH, RRP15, RUFY3, SCARA3, SCG3, SCRN3, SDK2, SEMG1, SETD4, SGPP1, SKAP1, SLC14A1, SLC16A10, SLC18A1, SLC22A17, SLC23A2, SLC25A42, SLC67A1, SLC9A6, SLC9A7, SMAD9, SMIM2, SOD2, SPACA1,
ST7L, ST8SIA3, STK3, STOML1, STUB1, STX6, SUOX, SUZ12, TAF5, TBC1D10B, TBC1D15, TBC1D29P, TCP10L3, TEX11, TFDP2, THAP3, TIPRL, TMC7, TMEM248, TNKS, TOR1A, TP53AIP1, TP63, TRBC2, TRD,
TRIM31, TRIM58, TSSK1B, TTC38, TWF1, UBA6, UBE2D2, UBE3B, UBR4, UBR5, UGT8, UNC5C, USH1C, UTP18, VPS45, WDR33, XIAP, ZFP37, ZMYM5, ZNF174, ZNF239, ZNF385D, ZNF518A, ZNF529, ZNF75D
